folic acid DB00158 human GSE17635 sample 2748
Homo sapiens, Enrichr library Drug Perturbations from GEO

Study: GSE17635
Set type: genes differentially expressed after treatment with a drug or compound
Resource: http://www.ncbi.nlm.nih.gov/geo/

Up-regulated or higher (285):
ABHD5, ACAT1, AFG2B, AGFG1, AIMP1, ALG5, ALG6, ALPK1, ANKDD1A, ANKRD46, ANO6, APOE, ARF4, ARFGAP3, ARID3C, ARL14EP, ARL8B, ARPC1B, ATP5F1A, ATP6V1A, ATP6V1B2, AZU1, BCL2A1, C1D, C1QC,
C6orf62, CAB39, CACNA1B, CAMKV, CCAR1, CCL2, CCNL1, CCR5, CCZ1B, CD300LF, CDC27, CEBPD, CEP350, CERS6, CIAO2A, CLDN18, CLDN23, CLINT1, CLTC, CMTM6, CNN3, CNNM3, COMMD8, CRIPAK, CTLA4,
CTSG, CXCL1, CXCL10, CXCL5, CXCL8, CXCL9, CXorf38, CYB5R4, CYP4F2, CYRIB, DDRGK1, DDX3X, DDX47, DEFA1, DEFA4, DENND3, DHRS7, DOCK8, DRAM1, DUSP12, EIF5A, FAM13B, FAM156A, FCGR3A, FCHO2,
FGR, FSIP2, GADD45B, GALC, GALNT11, GATAD2B, GBP1, GCA, GET1, GFM1, GHITM, GJB2, GMNN, GNA13, GOLGA4, GOLGA5, GPR171, GPR183, GRINA, GTPBP4, HAMP, HBA2, HCFC1R1, HDAC2, HLA-DQA1,
HLA-DQA2, HLA-DRB5, HMGN1, HNRNPH3, HOXD8, HSP90B1, HSPA6, IGFBP4, IGSF6, IL18R1, IL18RAP, IL1R1, ILF2, IRF3, ITGAE, IVNS1ABP, JCHAIN, JOSD2, KDM3B, KIDINS220, KIF2A, KLF9, KLHL2, KLHL6, KPNA2,
KRCC1, KRT24, KTN1, LACTB, LAP3, LDHA, LDHB, LILRA3, LIMS1, LIPA, LRP1, LRRC59, LTN1, LYN, MAP3K2, MAP3K8, MAPK1IP1L, MAPK8IP1, MATR3, MBNL1, MC5R, MCFD2, METTL6, MGAT5, MIOS,
MMUT, MPO, MRPL15, MTDH, MXRA7, MYCL, NCBP2, NCOA7, NFE2L2, NIPSNAP2, NMI, NMUR2, NPIPA1, NUCB2, NUP205, OR3A3, OSBPL8, OSCAR, OSTM1, PAG1, PALLD, PAN3, PARP9, PCNT, PDK4,
PI4K2B, PID1, PIEZO2, PIR, PLRG1, PNISR, POC5, PPP4C, PPP4R1, PPP4R3B, PRG2, PRMT2, PSMA7, PTER, PUM1, PYURF, RAB1A, RAB3B, RAB42, RAB5IF, RAB9A, RAC3, RAD21, RAP2A, RAPGEF2,
RBBP7, RDH14, RERG, RESF1, RHEB, RHOXF1, ROCK1, RSRC2, SAFB2, SAMSN1, SASH1, SBDS, SBNO2, SCP2, SDAD1, SDCBP, SELENOF, SERPINB12, SGK1, SGSH, SHLD2, SHOC2, SLC17A9, SLC18A2, SLC20A1,
SLC29A1, SLC33A1, SLC38A2, SLC39A10, SLC39A8, SMARCA5, SMC3, SNX10, SOD2, SPATC1L, SPCS2, SPPL2A, SRP54, SRPX, SSBP1, SSR1, STAT1, STRAP, SUB1, TBK1, TFPI, TFRC, THAP9, TIA1, TIPRL,
TMED5, TMEM243, TOMM40, TOR1AIP1, TPM4, TPSAB1, TPST1, TRAPPC1, TRAPPC14, TRAPPC8, TTC3, TUBB2A, TWF1, UBC, UBE2K, UBXN10, UCHL3, UGP2, USP16, VMP1, VNN1, VPS26A, WDR59, XPO1, YWHAE,
ZBTB40, ZC3H11A, ZFAND5, ZMIZ1, ZNF22, ZNF267, ZNF532, ZNF580, ZNF706, ZNG1B

Down-regulated or lower (315):
A2M, A4GALT, ACTN1, ADRA2B, AGAP2, AKT1, ALDH3B1, ALG3, ALPP, ANKRD13B, APH1A, APOBEC3C, APOBEC3F, APOC1, ARHGAP22, ARHGAP45, ARL2, ARL4D, ARRB2, ASCC2, ATP13A1, AVPI1, BLZF1, BRK1, BST2,
C19orf53, C5, CARD11, CARD16, CARD9, CARHSP1, CBR3, CCDC106, CCDC144BP, CCL13, CCL18, CCL22, CCL5, CD163L1, CD209, CD27, CD300C, CD3D, CD52, CDK5, CEACAM4, CERS5, CES1, CFD, CHD8,
CHLSN, CHST13, CLN6, CNNM2, CNRIP1, COA8, COL23A1, CPLANE2, CRIP1, CSAD, CSF1R, CSRNP1, CTSF, CXCL14, CYB5D1, CYB5R1, CYP4F3, DAPP1, DBF4, DBNL, DISP1, DMC1, DNAJC7, DOHH, DOK2,
DSN1, DTD2, DTNB, DUSP8, EEF2K, EMD, EMILIN2, ERH, EVA1B, EVI5, EZR, FAABTP, FAM110A, FAM174C, FAM217B, FKBP4, FOXRED2, FTO, FUBP1, GABRA6, GAL3ST4, GATD1, GBA1, GIMAP1, GIMAP8,
GINS1, GNB2, GNB4, GRAP2, GTPBP10, HAUS2, HCST, HEATR3, HIRA, HLA-DRB1, HLA-DRB3, HLA-G, HLX, HOXD9, HVCN1, ICAM2, IFI27, IFI27L2, IFI6, IFITM3, IKZF1, IL4R, IMP4, INTS7, ISG20,
ISYNA1, ITCH, ITGB7, KAT8, KIAA0408, KLF2, KLHDC3, KRT9, LAPTM5, LAS1L, LAT, LDLRAP1, LEP, LHPP, LIME1, LLPH, LMBR1L, LTA, LTB4R, LTC4S, LY75, LYRM4, LYRM7, MAF, MAGEB10,
MATN3, MCU, METAP1D, METTL2B, MFSD11, MIDN, MIGA1, MIIP, MRPL17, MRPS7, MSRB3, MTFR1L, MYCBP, MZT2B, N4BP2, NDUFA3, NDUFA7, NDUFC2, NEK9, NHERF1, NINJ1, NINJ2, NMNAT1, NMT2, NOP53,
NOP56, NOTCH1, NTRK2, NUBPL, NUCLEOLIN, NUDCD3, NXPE2, OLAH, PAFAH2, PAQR4, PARD6A, PBX2, PCDHB9, PDAP1, PDE4C, PDIA4, PDLIM1, PFKL, PIGX, PLCG1, PLTP, PNP, PNPLA8, POLH, POLK,
POMGNT1, PPP1R15A, PPP1R16B, PPP2R3B, PPP6R1, PRAF2, PRPF19, PRXL2B, PTTG1IP, RAB35, RAB3IL1, RBM14, RBM38, RBM4, RETREG3, RETSAT, RNF125, RNF167, RPL14, RPL23, RPL27A, RPL29, RPL37, RPL37A, RPS17,
RPS21, RPS26, RPS28, RPS29, RPS4Y1, RUSF1, S100A10, S1PR4, SCAMP2, SCYL1, SDSL, SEC61A1, SEMA4A, SERF1A, SERPINF1, SHARPIN, SHFL, SKAP1, SLC14A1, SLC25A16, SLC25A45, SLC2A3, SLC2A4RG, SLC35E1, SLC43A2,
SLC44A2, SLC5A8, SLFN5, SMIM14, SNAP47, SNF8, SORL1, SPAG8, SPARC, SPATA20, SPNS1, SRD5A3, STARD8, STAT6, STMN3, STPG1, SYAP1, SYNGR2, TAF15, TANGO2, TBC1D32, TBL1X, TCF7, TCL1A, TGM1,
TIMM22, TMA7, TMEM129, TMEM156, TMEM255B, TMEM258, TNFRSF1A, TNFRSF1B, TNFRSF25, TNIP3, TOMM7, TRAPPC2, TREM2, TRIM47, TRIM50, TRIM60, TRIM74, TRMT112, TSPAN31, TSPAN4, TSPYL2, TUT1, TXN2, URB2, VAT1,
WDR82, WNT11, XBP1, ZBED8L, ZBTB3, ZNF428, ZNF440, ZNF526, ZNF620, ZNF621, ZNF652, ZNF667, ZNF669, ZNF786, ZNF790
